Organism: Homo sapiens
Source: Enrichr library LINCS L1000 Chem Pert
Set type: genes differentially expressed after treatment with a drug or compound
Resource: https://clue.io/

Up-regulated or higher (80):
AAMDC, ALDOC, ARHGAP29, ARL6IP5, ASMTL, ATP5PD, ATP6V1A, BLVRB, C14orf132, CARMIL1, CD36, CD47, CHPT1, CHST15, CITED2, CLIC4, CRP, CYFIP2, DUSP6, EDNRB, EGFR, F2RL1, FAM8A1, FCGR3B, FN1,
GABARAPL2, GET1, GLA, GLRX, GM2A, GRN, GSTA4, H2AC6, JARID2, LEPROTL1, LIMCH1, LIPA, LXN, MAN1A1, MAN2B1, MAP1LC3B, ME1, MMD, MT1X, MXRA7, NMT2, NPC2, PBXIP1, PITPNC1, PLA2G15,
PLA2G2A, PPP3CA, PRAF2, PRDX2, PRKCH, PSAP, RAB31, RABAC1, RHOA, RNF11, S100A12, SARAF, SERPINB9, SH3BGRL3, SLC1A1, SMPDL3A, SULT1C2, TCTA, TFPI, THBD, TIPARP, TPP1, TPST2, TSC22D1, TSPAN13,
TXNIP, TXNRD1, UCHL1, WIPI1, XIST

Down-regulated or lower (91):
- MCM4 (minichromosome maintenance complex component 4)
- TRIP13 (thyroid hormone receptor interactor 13)
- FZD10 (frizzled class receptor 10)
- TRIM14 (tripartite motif containing 14)
- NSD2 (nuclear receptor binding SET domain protein 2)
- IFRD2 (interferon related developmental regulator 2)
- CCND2 (cyclin D2)
- SERPINA1 (serpin family A member 1)
- KIF4A (kinesin family member 4A)
- RRM1 (ribonucleotide reductase catalytic subunit M1)
- PRC1 (protein regulator of cytokinesis 1)
- IGL (immunoglobulin lambda locus)
- MYBL2 (MYB proto-oncogene like 2)
- MTHFD2 (methylenetetrahydrofolate dehydrogenase (NADP+ dependent) 2, methenyltetrahydrofolate cyclohydrolase)
- FST (follistatin)
- CCL2 (C-C motif chemokine ligand 2)
- PCNA (proliferating cell nuclear antigen)
- DERA (deoxyribose-phosphate aldolase)
- POLA2 (DNA polymerase alpha 2, accessory subunit)
- FBN2 (fibrillin 2)
- TFDP1 (transcription factor Dp-1)
- PLK1 (polo like kinase 1)
- SUV39H1 (SUV39H1 histone lysine methyltransferase)
- FEN1 (flap structure-specific endonuclease 1)
- COL4A5 (collagen type IV alpha 5 chain)
- RACGAP1 (Rac GTPase activating protein 1)
- ECT2 (epithelial cell transforming 2)
- HOXB7 (homeobox B7)
- FOXM1 (forkhead box M1)
- ID1 (inhibitor of DNA binding 1)
- COL4A6 (collagen type IV alpha 6 chain)
- CXCL14 (C-X-C motif chemokine ligand 14)
- CEACAM5 (CEA cell adhesion molecule 5)
- ODC1 (ornithine decarboxylase 1)
- KRT19 (keratin 19)
- MUC1 (mucin 1, cell surface associated)
- TYMS (thymidylate synthetase)
- HMGB2 (high mobility group box 2)
- AUTS2 (activator of transcription and developmental regulator AUTS2)
- ESRP1 (epithelial splicing regulatory protein 1)
- TMF1 (TATA element modulatory factor 1)
- MELK (maternal embryonic leucine zipper kinase)
- FANCI (FA complementation group I)
- HOXB6 (homeobox B6)
- EYA2 (EYA transcriptional coactivator and phosphatase 2)
- SMC4 (structural maintenance of chromosomes 4)
- TMEM176B (transmembrane protein 176B)
- RAB25 (RAB25, member RAS oncogene family)
- TFF3 (trefoil factor 3)
- ANP32A (acidic nuclear phosphoprotein 32 family member A)
- ASPM (assembly factor for spindle microtubules)
- MCM2 (minichromosome maintenance complex component 2)
- BIRC5 (baculoviral IAP repeat containing 5)
- NIBAN1 (niban apoptosis regulator 1)
- DHFR (dihydrofolate reductase)
- RBBP8 (RB binding protein 8, endonuclease)
- LMNB1 (lamin B1)
- CDK1 (cyclin dependent kinase 1)
- GINS1 (GINS complex subunit 1)
- LUM (lumican)
- ZWINT (ZW10 interacting kinetochore protein)
- CEP55 (centrosomal protein 55)
- HSPA8 (heat shock protein family A (Hsp70) member 8)
- GINS2 (GINS complex subunit 2)
- ANP32B (acidic nuclear phosphoprotein 32 family member B)
- EPCAM (epithelial cell adhesion molecule)
- S100A2 (S100 calcium binding protein A2)
- GRIA2 (glutamate ionotropic receptor AMPA type subunit 2)
- DEK (DEK proto-oncogene)
- YKT6 (YKT6 vesicular SNARE protein)
- RNH1 (ribonuclease/angiogenin inhibitor 1)
- FERMT1 (FERM domain containing kindlin 1)
- RRM2 (ribonucleotide reductase regulatory subunit M2)
- CDC20 (cell division cycle 20)
- KEAP1 (kelch like ECH associated protein 1)
- PCLAF (PCNA clamp associated factor)
- SORBS2 (sorbin and SH3 domain containing 2)
- MCM7 (minichromosome maintenance complex component 7)
- ADI1 (acireductone dioxygenase 1)
- TIMELESS (timeless circadian regulator)
- TOP2A (DNA topoisomerase II alpha)
- DNAJC9 (DnaJ heat shock protein family (Hsp40) member C9)
- DLK1 (delta like non-canonical Notch ligand 1)
- ACAT2 (acetyl-CoA acetyltransferase 2)
- AEBP1 (AE binding protein 1)
- ESPL1 (extra spindle pole bodies like 1, separase)
- USP1 (ubiquitin specific peptidase 1)
- CDC45 (cell division cycle 45)
- KIF18B (kinesin family member 18B)
- KRT17 (keratin 17)
- SULF1 (sulfatase 1)

Gene list: LJP008 HCC515 24H-rocilinostat-10
